Set: BA-88-HT15_10uM
Species: Homo sapiens
Database: Harmonizome dataset NIBR DRUG-seq U2OS MoA Box Gene Expression Profiles
Description: Dose=10uM, Xmu-MP-1, MST1/2 inhibitor targeting STK3, STK4 (Novartis, 121499143)
Link: https://pubchem.ncbi.nlm.nih.gov/compound/121499143
Set type: drug perturbation
Association: gene-drug perturbation associations by differential expression of gene following drug perturbation
Measurement: gene expression by RNA-seq

Increased expression (166):
TIMP1, MT2A, VGF, MT1E, DCXR, CCN2, POLR2L, TUBB4B, RPL28, PRDX1, PRAF2, FBXW5, CCDC85B, SLC25A21, GPX4, NR4A1, PPP3CA, MYL12B, SNRPD2, NXF3, COX6A1, CDC20, LAGE3, GNA12, RNASEH2C,
MT1X, DHRS2, CITED2, NR4A3, IL11, APLP2, RPL31, NAA38, TMBIM6, HRH3, AVPI1, FKBP2, PPDPF, IGLL1, NNMT, ATP6V0B, CKB, FAU, RPS18, SERTAD1, SELENOM, LRWD1, ZMYND15, TXNRD1, HMGA1,
MYL12A, ATP5MC3, AAMDC, NDUFA2, MT1H, CNFN, YWHAB, PSMB3, NANS, CHST8, CALM1, C19orf81, FOXD4, UBC, ROMO1, PCSK1N, CLU, NDUFV3, BCL2L12, PSMA7, MPG, ECI1, IDH2, POLR2F, CALM3,
FOS, RPL37A, CSF3, ELOB, TUBB2A, SKI, TM4SF1, MRPL40, RBM38, COX7C, CD81, TPT1, TMSB10, SLC25A19, P4HB, SNRNP25, TGFB1, SLC6A8, TRMT112, C11orf96, PTTG1, SLC22A17, UBE2QL1, GRN, GAPDH,
FKBP1A, HBA1, PNPLA2, TRAF4, AREG, STARD7, JOSD1, MSRB1, KCTD5, RNASEH2A, DENND10, M6PR, TSTD1, CNNM4, ATP5MG, MRPL41, SYPL1, MEGF11, TAF10, FAM234A, DYNLL2, TXNDC17, SSR4, COTL1, NR4A2,
RINL, MAP2K3, HEXIM1, NAXE, MAP1LC3B, PCNA, HPCAL1, SVIP, DMAC2L, NDUFA3, AKR7A2, CPA4, POLE4, EPHB3, MKNK2, COX5A, ADCK5, PEX39, PMM1, GCNA, PAQR4, TBC1D16, IER3, C20orf144, ANAPC16,
RBBP5, KDM7A, ETHE1, SELENOW, IL18, STXBP1, FAM222A, CSRP1, KRT34, ASAH1, FAHD2B, CREG1, TNFRSF12A, OAZ1, HSP90AA1, FAM177A1

Decreased expression (349):
MFAP2, KCNN4, KRT81, TRIP6, CRYAB, AP1M2, KRT75, CLPTM1L, PDLIM1, TPM1, SYTL3, NF2, EIF6, EDN2, LSM7, TNNI3, TSPO, SYTL1, HSPB1, CCDC9B, ENO1, RBP1, MMP24, BAIAP2L1, SERPINH1,
PDLIM2, TNNT2, TMSB4X, EEF1A2, CALB2, CAPN2, PMEPA1, THY1, CNN1, SEMA7A, C19orf33, FZD2, COL16A1, CUTA, TXNRD2, NCF2, HAPLN1, TRPM2, STRA6, AP1S1, UNC13D, KRT15, CNN3, CALR, KRT80,
COL1A1, FRMD6, NDUFAF8, LOXL1, ADGRG1, KRT8, MYL2, SLC12A7, SCD, GSTM4, CSDC2, CDK4, TAGLN, DTYMK, CNN2, APOBEC3B, MRPL14, MXRA8, SSC4D, HNRNPD, SDC1, KLK6, PLPP2, IRAK1, IL32,
PAFAH1B3, NT5C, SPARC, MSANTD3, FBLIM1, TMEM45A, GPC1, NME1-NME2, TGFBI, LTBP3, HR, LYPD1, AGTRAP, CAV1, ANKRD2, HDGF, NEK6, ANXA3, PKM, CCDC80, EMP3, NME4, MRPL23, C1orf198, S100A11,
AMIGO2, DNAJB2, KCNMA1, POTEF, TAGLN2, LMCD1, WNT5B, ITGB5, PPP1R14B, FHL2, EDARADD, ANXA8L1, TNS3, TMEM200C, TGM2, CUEDC1, BCAR1, SEPTIN9, HSP90AB1, NOL12, SAFB, PSORS1C1, CHD3, CAPNS1, MICAL2,
PPP1R13L, ANXA2, TNFRSF1A, PDGFC, CDCA3, TLN1, UQCR10, BCAT1, CD70, LY6K, ATP5MC1, SIVA1, MINDY4, PSMD8, REXO2, DNPH1, GLS2, SNRPC, OCIAD2, NPPB, CCL26, ADORA1, MRPL30, PDLIM7, TUBB,
CXCL14, ABLIM1, LAYN, EIF3B, PLP2, CLIC1, MYEOV, COMTD1, HPS4, ZNF404, RUNX2, BAIAP2, AK5, IKBKE, FOXS1, EDIL3, CRYBG2, MAB21L4, ARL2, QPRT, TRIP10, STEAP3, PCLO, VAMP8, IGFBP6,
POC1A, RAB15, NPM1, TPST2, ACTN1, GPRC5C, ABCB9, TGFB2, TRIM16, RBM14-RBM4, UPP1, RPS17, TIMM13, TSPAN4, DNAJC8, GABARAP, SAMD11, TUBA4A, DYSF, CTSC, SHC1, SPEG, COMT, PPP2R1A, DOK7,
PDGFRB, CRABP2, NME1, LIMK2, SENP3, CSDE1, NDST1, TPGS1, BMP4, SH3RF3, SREBF1, MAP7D1, ELAVL1, ID3, MRPL49, MISP, TPM4, BCAT2, MYRF, PHLDA3, UBE2C, FOXO6, URGCP-MRPS24, IFRD2, ECSIT,
MDK, RTF2, DKK3, LRRC20, COMMD4, MGLL, GDF15, CCT3, TTYH1, CD151, FBXO2, ARHGEF40, PSMB5, S100A4, MICALL1, TRIM47, LETM2, P4HA2, ADAMTS12, ARMC6, FAAP20, SSRP1, ANXA10, MTCH1, MRPL46,
DDAH2, HOMER3, UBAP2L, GSG1, SYNPO, AMPD2, RHOC, LOXL4, RAB7B, PLEKHG3, ATF6, GPX8, ENG, PFDN1, LARGE2, SFXN3, TMEM109, PSAT1, SYCE1L, TNNT1, PHLDB1, SLC2A1, PTP4A3, RAB34, COLGALT1,
MTFP1, CLTA, PPP4C, PPM1G, NRM, PARP2, SUN3, CLDN4, PSMC3, RHOBTB3, GTF3C6, MYH9, KPNB1, NUPR1, RARA, F2R, COMMD9, FSTL3, ALPL, CHMP4C, LONP1, APOBEC3C, CALM2, NOC4L, RPL34,
DDIT4, RPL7, NDUFS2, TNIP1, ORAI2, SSBP4, PTPRA, PLPP4, PMF1-BGLAP, PCBP4, ACTG1, TLE5, ZNF395, NPLOC4, FRMD5, CLTB, C6orf15, PEF1, SPTB, STOML2, VSTM1, MED16, CDA, RPL29, NACC2,
MVP, BMP1, MAP3K20, TRIM6-TRIM34, TSPAN5, LSM4, MTHFD1L, AHNAK2, CCNJL, FHOD1, MTLN, PFKFB2, PRELID1, GKN1, PVR, ITPA, CPSF4, PLK2, FXYD5, DDB2, DCBLD1, TSEN15, IGFBP5, COL4A2
